# LJP008 HA1E 24H-GSK-J4-10

Organism: Homo sapiens
Source: Enrichr library LINCS L1000 Chem Pert
Set type: genes differentially expressed after treatment with a drug or compound
Resource: https://clue.io/

Up-regulated or higher (43):
ABAT ABCC5 ASNS CDKN1A CEACAM6 COL3A1 CTDSPL CTTN DMXL2 EGF EGR1 ERBB2 FAM120A FKBP11 GNB5 H1-0 HOXC6 HSD17B11 IFITM1 IFITM2 IGHM INSR LAMP3 MAP2K5 MMP12
MOK MTA1 MTHFD2 PCK2 PDLIM5 PHGDH PMAIP1 PSAT1 PURA SLC27A2 SLC7A1 SON STC2 SULF1 TMEM176B TRIB3 WARS1 YARS1

Down-regulated or lower (63):
H2BC12L CADM1 MSLN CX3CR1 AK4 NPIPB3 H2BC8 CETN2 CDC42 PCOLCE2 SCD HILPDA RNASET2 LAMP5 CXCL8 MEIS1 EIF5 PGK1 CD36 BHLHE41 FABP5 C6orf62 BNIP3 IGF1 BACE2
C3 ADM RHOB NEFH MAP7 LIPG PAX8 PRDX4 CLDN3 INSIG1 RRAGA BHLHE40 BNIP3L ENO1 DMTF1 ZW10 HMOX1 LOC100505650 PLOD2 MUC16 CBR1 NREP LAMP1 SLC16A3 H2BC12
SPON2 MEF2C PTHLH CHST2 WFDC2 CLU SLC2A1 SOX4 FABP7 EPHA3 HMGCS1 GPX3 SOX9
